# OPC Cerebral Cortex Knockdown GSE74647

Organism: Mus musculus
Source: Enrichr library RNA-Seq Disease Gene and Drug Signatures from GEO
Set type: genes differentially expressed between conditions of a GEO RNA-seq study
Resource: http://www.ncbi.nlm.nih.gov/geo/

Up-regulated or higher (495):
Eif3j2 Gmfb Ak4 Adamtsl1 Ahcyl2 Smim15 Glipr2 Hmox1 Mt1 Rdh10 Rtn1 Clptm1 Itgav Ccnd1 Slc20a2 Ccnd2 Map6 Itpkb Klhdc7a Ndrg3 Slc1a2 Tceal8 Hdhd2 Pitpna Tmem184c
Mapk10 Fndc1 Osbpl1a Lrrc8a Cinp Mpp1 Macf1 Hycc1 Rhou Capza2 Ccng1 Igfbp3 Tspan3 Sorbs1 Gabbr2 Mpc1 Nacc2 Necap2 Clic4 Sulf2 Nrxn1 Ccdc80 Shisa3 Rps3a2 Map1a
Paip2b Gna11 Ctnnd2 Atp6v0e2 Rps6ka4 Gpm6b Kif1b Hspa4l Stard3nl A2m Ccdc47 Mex3c Ccbe1 Fam149a Ephx1 Fn1 Scap Mrps6 Fam171b Tppp3 S100a16 Agpat5 Fam199x Mlc1 Me3
Strap Degs1 Tmem65 Igdcc4 Capns1 Pcdhga8 Gstm1 Slc6a11 Sorbs2 Ncoa4 Flot1 Jun Col4a5 Gja1 Vps35 Gfap Itm2b Lpo Gbx2 Sdc2 Maoa Vdac1 Chmp5 Cdc50a Tubb4b
Nfia Timm29 Urm1 Serpinh1 Nek6 Lamc1 Nfix Zfp91 Emc7 Cp Rbm3 Dclk1 Lztr1 Tmed5 Shisa9 Akr1a1 Fmnl2 Klf6 Arln Sh2b1 Prdx6 Ctsd Lpgat1 Habp4 Prune2
Acp1 Igfbp5 Cacng5 Sgce Sema6a Msn Akap12 Arhgdia Bpnt2 Nras Atp1b1 Scd2 Atp7b Fmn2 Ppp1cb Dynlt1f Gyg1 Steep1 Ctsz Rgs6 Myo6 Adam15 Mid2 S100a4 Galnt17
Ahcyl1 Slc24a4 Srr Twf1 Tjp1 Tmem9b Atp1b2 Wls Gas6 Slc16a1 Ccn2 Adk Fndc3c1 Sorcs1 Cyp4f14 Dynlt1b Sparcl1 Chrdl1 Ednrb Scrn1 Plcd4 Lamp1 Sema3c Tmem41b Ero1a
Rhoa Steap4 Slc35f1 Sgcb Rdx Rab10 Paqr8 Armcx2 Snap47 Rsu1 Calu Cldnd1 Dync1li2 Mdfic Ldha Trim9 Capn2 Cd59a Sulf1 Phkb Adamts1 Mff Gna13 Vim Ank2
Ifitm3 Ube2l3 Vma21 Hsd17b12 Gdf11 Srl Rap1gds1 Atp1a1 Golga7 Slc41a1 Lin7a Tars3 Ogdhl Gria1 Nfe2l2 Pfn2 Ankib1 Ptp4a2 Glycam1 Wnt7b Aen Igfbp2 Nkd2 Abcd3 Ecrg4
Dner Snx5 Phlpp2 Atxn10 Scg3 Gmpr Tspan6 Bmerb1 Taf13 Slc5a3 Gzf1 Mras Dync1i2 Reep5 Fras1 Cstf2t Dars1 Gfpt1 Cav2 Slc39a1 Pdlim5 Kcnk2 Slf2 Slc25a18 Sel1l3
Lypla1 Pfkfb3 Naa50 Slc38a1 Stxbp4 Rraga Lhx2 Gnas Cavin1 Cd93 Tmem8b Nrep Col4a6 S1pr1 Rab5c Slc3a2 Cdc42 Rbsn Dstn Rb1 Saraf Ywhae Crim1 Plxnd1 Tmem135
Gnai2 Selenop Fermt2 Dennd10 Sptssa Gpd1l Tubb6 Psmd5 Rasl11a Calm1 Astn1 Oat Akr1c14 Cd44 Gm28661 Pals2 Hopx Sf3a1 Arhgef7 Ppt1 mt-Co1 Tax1bp1 Ptp4a1 Timm8a1 Mid1ip1
Slc49a4 Kcnj9 Aldoa Akt3 Zhx1 Pfkm Susd6 Ssr3 Rtn3 Adora1 Pcna Ptpn13 Etfrf1 Lrig1 Syap1 Pdp1 Tab2 Sec61a1 Tspan7 Eda2r Tspan12 Cemip Lonp2 Nck2 Pfkp
Tm9sf3 Mtpn Itgb8 Nrcam Nudt4 Mpst Ostf1 Elovl5 Shroom3 Exoc4 Samd4b Plagl1 Gpc6 Ildr2 Vamp3 Nrxn2 Fnbp1 Cs Spred1 Tmem43 Glo1 Nkain2 Cacna2d3 Mgat5 Phpt1
Klhl23 Palld Ap2m1 Wwtr1 Cst3 Chl1 Ywhaz Metap2 Hdac6 Dhrs1 Bcar3 Elobl Desi1 Gpc4 Magt1 Cdkn1a Slc39a12 Sdc4 Ap3m2 Reep1 Kif3b Mapre1 Slc4a4 Rida Bche
Scp2 Lxn Tmem47 Robo2 Ctsb Nid2 Apba2 Zfr Slc1a3 Scarb2 Chst2 Dbndd2 Sbds Syt11 Map2k1 Grm5 Arel1 Snx13 Rcan1 Lrp11 S100a10 Mt2 Ppp2r2c Polr2m Phlda3
Sfxn5 Cdh2 Nell2 Rab6a Phgdh Hepacam Sema6d Ccni Ghitm Cd151 Acadl Gnptab Cav1 Fth1 Psd2 Hsbp1 Dtna Egfr Gabrb3 St13 Fam120c Tapt1 Tmed7 Ezr Pttg1ip
Mmgt1 Stim1 Wnk1 Agpat3 Coq10b Fem1b 4833439L19Rik Mavs Spta1 Zmat3 Tmem229a Kcnj16 Dcbld2 Nadk2 Ca2 Ipo7 Cntf Cd200 Magi2 Cat Lrrc58 Cldn12 Tceal9 Rgs4 Dpysl3
Tubb2a 5730455P16Rik Acbd5 Gabrg1 Dynlt3 Tgm1 Galnt4 Rcan3 Oxr1 Ubc Paqr4 Mapk8ip1 Adam10 Trib2 Tsc22d1 Pigs Ehd2 Ptn Nudt21 Pam P3h2 Ndfip2 Ccdc127 Ddah1 Spcs1
Ccdc190 Cox6a1 Leprot Arhgap5 Ckb Nwd1 Cap2 Atp1a2 Mt3 Cap1 Tmod2 Samd4 Col8a1 Yipf5 Glrx3 Hspb8 Lamp2 Mindy2 Net1 Golm2

Down-regulated or lower (496):
Vxn, Aak1, Abl1, AC149090, Acaca, Acap3, Acin1, Acly, Acox1, Acss1, Acta2, Actb, Actg1, Adam9, Adcyap1r1, Add3, Adgrg1, Adgrl1, Afap1l2, Aff4, Agap1, Ago1, Agrn, Ak3, Ammecr1l,
Amotl2, Anapc1, Ankrd17, Ap2b1, Apc, Apc2, Aplp2, Apoe, Aqp4, Arhgap35, Arid1a, Armcx4, Arpc5, Arvcf, Atp2a2, Atp5f1a, Atp5f1b, Atp6v0a2, Atp9a, Atrx, Atxn7l3b, Bag6, Basp1, BC005537, Bcan,
Bcas1, Bcl7a, Bdh1, Birc6, Bmp1, Bmpr1a, Bptf, Brd2, Brwd1, C3, Cachd1, Cacng4, Cadm4, Calr, Camsap2, Canx, Caprin1, Cbx5, Ccnl2, Cd109, Cd81, Cd9, Cdh4, Cdk2ap1, Cdk4,
Cdk5rap2, Celf1, Celsr1, Celsr2, Cep170, Chd3, Chd4, Chd7, Chp1, Cic, Cldn11, Cltc, Clu, Cluh, Cnn2, Cnn3, Cnot1, Cnot6, Cnp, Cntn1, Col11a1, Col16a1, Col4a1, Coro1c, Cpe,
Crb2, Csnk1a1, Cspg5, Ctdsp1, Ctdsp2, Ctnnd1, Cwc22, Cxcr4, Cyfip2, Nopchap1, Prag1, Daam2, Dag1, Dazap2, Dchs1, Dclk2, Ddb1, Ddit4, Ddr1, Ddx17, Ddx39b, Ddx3x, Ddx5, Ddx6, Dennd2b,
Dhx9, Dip2b, Dlgap4, Dll1, Dll3, Dnmt3a, Dock7, Dpp8, Dpysl5, Dst, Dync1h1, Eef1a1, Eef2, Efs, Ehmt2, Eif4a2, Eif4g1, Eif4g2, Eif4g3, Enah, Enc1, Enpp2, Ep300, Ep400, Epb41,
Erbb4, Evi5l, Ewsr1, Fabp5, Fabp7, Fads1, Fads2, Fam168b, Fasn, Fat1, Fchsd2, Fgfr1, Fhl1, Fip1l1, Flna, Fnbp1l, Fscn1, Ftl1, Fus, Fyn, G3bp1, G3bp2, Galnt10, Gas1, Glg1,
Glud1, GM15662, Hectd4, Gm5641, Gnb1, Golgb1, Gpam, Gpm6a, Gpr17, Gpt2, Gria2, Grik3, Gsk3b, Gtf2i, Gtf3c1, H2-K1, H3f3a, Hacd3, Hdac2, Heg1, Herc2, Hipk2, Hmgb1, Hnrnpa0, Hnrnpa1,
Hnrnpa2b1, Hnrnpa3, Hnrnpab, Hnrnph1, Hnrnpk, Hnrnpu, Hook3, Hsp90ab1, Hsp90b1, Hspa5, Hspg2, Huwe1, Hyou1, Igf2, Igsf3, Inppl1, Itga7, Itm2c, Jam2, Jam3, Jmjd1c, Kat6a, Kcnj10, Kdm4a, Kdm5b,
Kdm6b, Kif1a, Kif21b, Kmt2c, Kmt2d, Kmt2e, Lama5, Lars2, Lbp, Lcn2, Ldhb, Lfng, Lima1, Limch1, Lman2, Lrp1, Lrp2, Lrp4, Lrrc4b, Lrrn1, Ltbp3, Maged1, Magi1, Man2a2, Map7d1,
Marcks, Marcksl1, Mat2a, Matr3, Mbp, Megf6, Mfsd2a, Mgat3, Midn, Mlec, Mmp14, Morf4l1, Mprip, Msi2, mt-Atp6, mt-Co2, mt-Nd1, mt-Nd2, mt-Nd4, mt-Nd5, Mtch1, Mtss1, Mtss2, Mycbp2, Myh10,
Myh9, Myl9, Myo10, Myo18a, Myo5a, Myrf, Myt1, Nav1, Ncald, Ncan, Ncor1, Ncor2, Nedd4, Nes, Nfasc, Nfat5, Nfe2l1, Nfib, Nfkb1, Niban2, Nisch, Nktr, Nlgn2, Nlgn3, Nnat,
Nono, Notch1, Notch3, Nrarp, Nsd1, Ntrk2, Nuak1, Numa1, Oaz1, Ogn, Ogt, Olig1, Olig2, P4hb, Pabpc1, Pafah1b1, Pald1, Papola, Parp1, Pcbp4, Pcdh10, Pcdh15, Pcdhgc3, Pdia3, Pdia4,
Pdia6, Pea15a, Pebp1, Peg3, Phldb1, Pkm, Pla2g7, Plat, Plcb3, Plce1, Pld2, Plekhg2, Plod1, Plp1, Plxnb1, Plxnb2, Plxnb3, Poldip2, Polr2a, Pou3f3, Pou6f1, Ppfibp1, Ppia, Ppp1cc, Ppp1r14b,
Ppp1r16b, Prdx2, Prex1, Prkcq, Prnp, Prpf8, Prrc2a, Prrc2b, Prrc2c, Psap, Ptma, Ptms, Ptprf, Ptprs, Ptprz1, Pum2, Purb, Pxdn, Rab31, Ran, Rapgef2, Rasal2, Rassf2, Rcc2, Rere,
Rev3l, Rgma, Rhob, Rmnd5a, Rnd2, Rnf10, Rnf122, Rpl3-ps1, Rps3, Rps3a1, Rtn4, S1pr3, Sbk1, Scd1, Sdk2, Serinc5, Serpine2, Sesn3, Set, Setd5, Sf3b1, Sfpq, Sh3d19, Sh3pxd2b, Sirt2,
Ski, Slc22a17, Slc25a23, Slc6a1, Slc7a2, Smarca2, Smarca4, Smarcc2, Snrnp70, Socs7, Son, Sorl1, Sox10, Sox4, Sox6, Sox8, Sox9, Sparc, Spen, Spop, Sptan1, Sptbn1, Srcap, Srebf1, Srebf2,
Srrm2, Srsf1, Srsf3, Srsf5, Srsf6, Stat3, Stom, Stox2, Supt6, Syncrip, Tacc1, Tcaf1, Tcf12, Tcf25, Tcf4, Tet3, Tgm2, Tia1, Timp2, Timp3, Tln1, Tmeff2, Tmem72, Tmsb4x, Tnk2,
Tnpo1, Tnr, Tnrc18, Tns1, Tns3, Tpm1, Traf4, Trim35, Trio, Trrap, Ttc3, Ttyh1, Ttyh3, Tub, Tubb4a, Tulp4, Ubb, Uchl1, Ugdh, Usp19, Usp22, Usp9x, Vcam1, Vcan, Wdfy3,
Wdr6, Wwc1, Xpr1, Ybx1, Ywhab, Ywhah, Ywhaq, Zbtb20, Zcchc14, Zcchc24, Zdhhc2, Zeb2, Zfp266, Zfp609, Zfp664, Zkscan1, Zmiz1, Zfp219, Zfp462, Zfp740, Zswim8

Study: GSE74647
